Organism: Homo sapiens
Source: CM4AI KOLF21J CRISPRi Gene Perturbation Atlas, Harmonizome

Up-regulated genes (255):
ABL2 ACKR1 ACSBG2 ADGB ADRB2 AHSG ALAS2 ALG10B ALOXE3 AMH AMPD1 ANGPTL3 ANGPTL5 AQP6 ARF4 ARL14EP ASB5 ASCL1 ATP6V1C2 B3GALNT2 BARHL1 BATF2 BMP4 BRDT BRI3BP
BRINP3 BTBD19 BTBD2 BTN1A1 C17orf113 C1QTNF1 C2CD4B CASQ2 CATSPER1 CBLIF CCDC159 CCDC190 CCDC83 CCIN CCL17 CCM2L CCNB1 CCNI2 CD22 CD300LF CD80 CD8B CDC20B CDH10 CDKN1B
CHI3L2 CHRFAM7A CHRM4 CHST5 CLCNKB CLEC14A CNR2 CNTN6 CNTNAP4 COL10A1 CORT CPE CPSF1 CRYGB CTXND1 CXCL14 CXorf58 CYP3A4 CYP4A22 DBH DCAF16 DELE1 DGCR6 DLEC1 DNAH17
EIF2S3B EMILIN3 ENTPD1 ENTPD8 EOMES EPOP ERAS ERCC8 EVI2A EVPL FAM156B FAM240A FAM86B2 FANCD2OS FBXO24 FCER1A FCHSD1 FER1L6 FGF23 FGF8 FHIT FKBP1C FOLR1 FOXG1 FOXJ1
FOXK1 FOXP3 FPR1 GABRA1 GAGE10 GARIN1A GASK1B GGN GINS4 GJA4 GLOD5 GOLGA7 GPM6B GPR149 GPR83 GRB7 GSTT2B HCLS1 HCST HDHD5 HJV HLA-DRA HPR HPX HSD17B1
HSPA6 IGSF22 IL17REL IL34 INHBC IRAK3 ITGB7 IVNS1ABP KANSL3 KCNJ4 KIF2A KLHL31 KRT5 LGALS9 LITAFD LOC124903233 LOXL4 LRFN3 LRRC25 LRRC63 LY6L MAB21L2 MAGEB10 MINDY4B MORN5
MPZ MRPL45 MSN MYBPC1 MYCT1 MYH13 MYH3 MYO1A MYOCOS MYOM2 NAA30 NACA2 NDP NDST4 NIPA1 NLRP5 NPBWR1 NPIPB13 NPIPB7 NT5E OVOL3 OXER1 P4HA2 PAG1 PCDHA13
PCDHB4 PCDHB9 PCDHGA3 PCDHGB5 PDE6C PDS5A PDZRN4 PF4V1 PFN4 PHF20 PIWIL3 PLA2G10 PLET1 PLGLB2 PNLDC1 POTEF POU5F2 PPIC PPP6R2 PRICKLE4 PTCD3 PTPN22 RGPD2 RGS16 RGS8
RNF113B RSPO1 S100A14 S100G SCG2 SCML4 SCNN1G SCRT2 SDR16C5 SENP5 SERPINB5 SERPINB8 SGK2 SHISAL2A SLC22A24 SLC6A1 SLC6A12 SLC6A19 SLC7A2 SLCO2B1 SNRPB2 SRGN STAB1 STYXL2 SWI5
SYNPO2L TAS2R46 TBX10 TDRKH TEX48 TEX50 THSD8 TM6SF2 TMEM151A TMEM187 TMEM88 TRIM7 TRPV2 TTLL2 TUBA3E TXNDC2 UBQLNL UPK3A VEGFD VN1R1 VTN VWF WDR87 XCR1 YIPF2
YWHAB ZNF343 ZNF548 ZNF831 ZNF835

Silenced gene: OSBPL7
